# CPC012 SKB 24H-BRD-K01614657-10.0

Organism: Homo sapiens
Source: Enrichr library LINCS L1000 Chem Pert
Set type: genes differentially expressed after treatment with a drug or compound
Resource: https://clue.io/

Up-regulated or higher (115):
ACOT7, ACOX1, ACTN2, AFG3L2, AGA, AIRIM, AKAP10, AKR1C2, ALDH18A1, ALDH1L1, ALDOB, ALG8, ALMS1, ANXA11, ANXA2P1, AP2B1, APOE, APOOL, ARHGEF3, ARIH1, ARMC6, ASB6, ASF1B, ATP11B, ATP1A1,
ATP2C1, ATXN2L, AVIL, B4GALNT1, BCLAF1, BET1, BICD2, C5, CAD, CASP6, CCL25, CCNI, CD58, CDK13, CHI3L1, CLEC10A, DGCR6L, DGCR8, DNASE1L2, DNMT3L, DPT, DUSP7, DYRK2, ENTPD1, EPN2,
EPRS1, ESR1, FGFR2, FMO3, FRS3, FSCN1, GALNT3, GAR1, GART, GDI2, GGT1, GGTLC1, GOLGA3, GP9, GTPBP8, HDC, HEXB, HLF, HNRNPH2, IAPP, INVS, ITGA7, ITGB2, KCND3, KCNK7,
KIT, KRT5, LILRB3, LMX1B, LOXL1, MAP2K3, MTCL1, NRL, OGT, OR7A5, PGGT1B, PKP3, PPP1R14B, PPWD1, PRP4K, PSG1, PSORS1C2, PTK2B, PTPRF, QPCTL, RNF34, RPA2, RPP38, SIRT3, SLC39A4,
SQLE, STK10, SYNGR3, TIMP3, TMEM39B, TMEM50A, TPM1, TRAPPC3, UBE2C, UTP25, VEGFA, XPNPEP2, ZNF813, ZNF814, ZNF816

Down-regulated or lower (97):
BZW1, CCDC25, ZZEF1, KIFBP, DECR2, ATG4A, FRS2, CADM4, MYDGF, CEP97, NALF2, ASAP3, AURKA, ELP4, ZSCAN16, FRMPD4, GAPDH, AGRN, ACOX3, NCKAP1, SHC1, PSMG1, COPZ2, TMEM94, KRT12,
ZYX, CHERP, HNF4A, ANKRA2, HAT1, ABCE1, CDC14B, ACAA2, ASB8, NTRK2, APMAP, ABI2, ZSCAN12, NPHS1, GRN, CHD7, GSTM1, AKTIP, AGO1, CMPK1, ARID1A, ZNHIT2, PREPL, ADO, CHRNA4,
PLEKHH3, CCL8, ZPBP, DKC1, DYNC1LI2, UTP14A, CACNB1, ARHGAP33, PCCB, PIGB, APOA1, TESK1, PPP1R7, CLASP2, CPNE3, CREBL2, ATF4, ESRRA, ACSBG1, CIAPIN1, CLEC7A, HBB, ACADL, NUP133, CYP2A7,
IFT81, BAD, CDH6, EPAS1, CCDC81, EIF2B3, ZNF783, ERC2-IT1, EGFR, ARHGAP26, CTSS, FAM222B, EFCAB11, NPHS2, IGFBP1, SHTN1, ILRUN, PSME2, BCLAF1, SPDL1, ZRSR2, NEDD4L
